Organism: Homo sapiens
Source: Harmonizome dataset CM4AI KOLF21J CRISPRi Gene Perturbation Atlas
Set type: gene perturbation
Association: gene-gene perturbation associations by differential expression of gene A following perturbation of gene B
Measurement: gene expression by RNA-seq

Increased expression (246):
GALNT15 NRG4 IMPG2 COL19A1 SLC4A9 PDZD7 SGCG HNF1A OTOF C4orf50 OR5B12 CALCA IDO2 TEX38 SCRT2 S1PR5 OR56A1 KLHL1 TMEM86A MPIG6B SUSD2 MEIKIN THSD8 ADCY10 IHO1
STRIT1 CCDC194 SERPINB4 IDUA CCDC116 FER1L6 LY86 ZACN SBK3 C9orf152 PCDHA7 RAB41 TMEM229A PVRIG HHEX OR2A25 PLB1 SMPDL3B ZEB2 PLAG1 PIGZ TDRD1 FGF22 SLC6A7 GIMAP7
DUSP10 ATG14 CC2D2B NUGGC GJB3 KCNJ5 CSMD3 MSC SLC30A4 TRIM73 AMTN TMEM191B PTGER4 KLRK1 ASPDH CYTIP PTGER1 CABP4 CA7 PDYN SOX10 MORN2 SPATA31F1 DIPK2B HJV
CBLIF DEPP1 AVPR1B ST6GALNAC2 AANAT CCER2 RSPH4A MYZAP ACYP2 JAML DUSP29 CHCT1 SPATA31H1 TEX53 CPNE8-AS1 SPMIP3 LINC02798 H4C12 SERTM2 AKAIN1 LOC124900192 CFAP276 FNDC11 ADRB1 PAPOLG
DEDD2 COL6A6 CHRD TNFRSF17 EDAR TEX101 PCDHB10 TNFSF13B DMP1 PTPRQ SVEP1 TMCO2 ZNF25 KCNT1 BDKRB2 WNT16 KCND3 TBX10 GATA4 PRDM7 FAM107A OR2D2 SAMD11 ATP2B3 CLSTN1
MTNR1B RAB2B TMEM259 TTI2 GOLGA6C WFDC8 PLET1 SC5D HKDC1 IL36R PSKH2 TRIM50 ENTPD8 ENTPD2 QNG1 CXCR6 C11orf96 SMIM22 HS3ST6 NCR3LG1 FBXO39 PCDHGB1 LRCOL1 ITGBL1 AKR1B10
GAGE10 ULK1 BTNL2 HCK BCO1 PCDH10 IFI35 STOM SLC25A34 APEH C1orf105 CAPSL ADAP1 KCNA1 OTP GBX1 TTC22 UBXN10 NID2 B4GALNT2 SSC5D HP LRRK2 GPS1 KLK7
KLK5 FSHR CHIT1 NEIL1 OCM GDPD3 CFI KCNE1 LVRN GPAT2 FAM9B STAP1 DHX38 FGF9 SCIN CEBPD GALP PITX2 APOA1 IRX1 MAS1 RNF39 SUSD6 NUDT18 LRRC63
RFX6 TAS2R13 CORO6 ADH6 RASSF9 BMP5 PGBD2 GALR3 TMC8 HMGA2 ACAP2 GRAP2 ZBED1 LACTB PATE2 MT1E CARNS1 PAGE2B NUTM2F RBSN ABCA13 SUN3 C9orf50 PRSS54 GNG8
DUOXA1 OR10G3 TGM3 OR14A2 SAP25 ADRA1D CYP3A43 TEX35 MLKL LY6E MRPS5 TRAIP PTCH1 NSA2 ZNF106 PBK LRP6 GPR87 RHOH ARIH2 RTN3

Decreased expression (111):
- C1QTNF3 (C1q and TNF related 3)
- ZNF573 (zinc finger protein 573)
- NEMP2 (nuclear envelope integral membrane protein 2)
- EIF5B (eukaryotic translation initiation factor 5B)
- C8orf48 (chromosome 8 open reading frame 48)
- MRPL57 (mitochondrial ribosomal protein L57)
- PDIA6 (protein disulfide isomerase family A member 6)
- PGAM2 (phosphoglycerate mutase 2)
- CCNJL (cyclin J like)
- CD1D (CD1d molecule)
- TOR4A (torsin family 4 member A)
- MS4A4E (membrane spanning 4-domains A4E)
- SLC6A3 (solute carrier family 6 member 3)
- SULT1A2 (sulfotransferase family 1A member 2)
- REM2 (RRAD and GEM like GTPase 2)
- SP2 (Sp2 transcription factor)
- B3GNT7 (UDP-GlcNAc:betaGal beta-1,3-N-acetylglucosaminyltransferase 7)
- RNF4 (ring finger protein 4)
- HES6 (hes family bHLH transcription factor 6)
- MROH1 (maestro heat like repeat family member 1)
- ERMARD (ER membrane associated RNA degradation)
- KAT8 (lysine acetyltransferase 8)
- SFXN1 (sideroflexin 1)
- NFAM1 (NFAT activating protein with ITAM motif 1)
- KSR2 (kinase suppressor of ras 2)
- FGF23 (fibroblast growth factor 23)
- RCOR3 (REST corepressor 3)
- ZNF853 (zinc finger protein 853)
- PIM2 (Pim-2 proto-oncogene, serine/threonine kinase)
- RPL23 (ribosomal protein L23)
- RPL22 (ribosomal protein L22)
- PLCZ1 (phospholipase C zeta 1)
- MLX (MAX dimerization protein MLX)
- ZNF528 (zinc finger protein 528)
- STAT2 (signal transducer and activator of transcription 2)
- CCN3 (cellular communication network factor 3)
- MARCHF9 (membrane associated ring-CH-type finger 9)
- C7orf57 (chromosome 7 open reading frame 57)
- CCDC124 (coiled-coil domain containing 124)
- SLC45A3 (solute carrier family 45 member 3)
- C7orf78 (chromosome 7 open reading frame 78)
- DNAJC2 (DnaJ heat shock protein family (Hsp40) member C2)
- SNRPC (small nuclear ribonucleoprotein polypeptide C)
- PTPRG (protein tyrosine phosphatase receptor type G)
- LGALS7B (galectin 7B)
- POLR2J3 (RNA polymerase II subunit J3)
- PRADC1 (protease associated domain containing 1)
- ZIC1 (Zic family zinc finger 1)
- MTMR1 (myotubularin related protein 1)
- ARMH2 (armadillo like helical domain containing 2)
- CUEDC2 (CUE domain containing 2)
- F11 (coagulation factor XI)
- TPGS2 (tubulin polyglutamylase complex subunit 2)
- HOGA1 (4-hydroxy-2-oxoglutarate aldolase 1)
- PKHD1L1 (PKHD1 like 1)
- CXCR4 (C-X-C motif chemokine receptor 4)
- KIF21B (kinesin family member 21B)
- TCEANC (transcription elongation factor A N-terminal and central domain containing)
- AMIGO1 (adhesion molecule with Ig like domain 1)
- CERS4 (ceramide synthase 4)
- MAN1A2 (mannosidase alpha class 1A member 2)
- CCDC22 (CCC complex scaffolding subunit CCDC22)
- BMPER (BMP binding endothelial regulator)
- SYT4 (synaptotagmin 4)
- SLC7A6 (solute carrier family 7 member 6)
- ZNF658 (zinc finger protein 658)
- SSRP1 (structure specific recognition protein 1)
- AKR7A3 (aldo-keto reductase family 7 member A3)
- TMEM31 (transmembrane protein 31)
- NFKBIZ (NFKB inhibitor zeta)
- AGAP1 (ArfGAP with GTPase domain, ankyrin repeat and PH domain 1)
- EPHA8 (EPH receptor A8)
- PDHB (pyruvate dehydrogenase E1 subunit beta)
- SRRM4 (serine/arginine repetitive matrix 4)
- POLDIP2 (DNA polymerase delta interacting protein 2)
- MRPL48 (mitochondrial ribosomal protein L48)
- BCAS4 (breast carcinoma amplified sequence 4)
- SLC51A (solute carrier family 51 member A)
- TSKS (testis specific serine kinase substrate)
- RIOK1 (RIO kinase 1)
- RARRES1 (retinoic acid receptor responder 1)
- CACNG8 (calcium voltage-gated channel auxiliary subunit gamma 8)
- TMPPE (transmembrane protein with metallophosphoesterase domain)
- TCF7 (transcription factor 7)
- LXN (latexin)
- MIXL1 (Mix paired-like homeobox)
- ATP6V0B (ATPase H+ transporting V0 subunit b)
- CPE (carboxypeptidase E)
- SNRPB2 (small nuclear ribonucleoprotein polypeptide B2)
- HACD2 (3-hydroxyacyl-CoA dehydratase 2)
- CPPED1 (calcineurin like phosphoesterase domain containing 1)
- IRX2 (iroquois homeobox 2)
- TUSC2 (tumor suppressor 2, mitochondrial calcium regulator)
- AFP (alpha fetoprotein)
- NBPF15 (NBPF member 15)
- VAPA (VAMP associated protein A)
- ZFP2 (ZFP2 zinc finger protein)
- DGKD (diacylglycerol kinase delta)
- RFX8 (regulatory factor X8)
- CFD (complement factor D)
- KCTD19 (potassium channel tetramerization domain containing 19)
- TCL1B (TCL1 family AKT coactivator B)
- SCN4B (sodium voltage-gated channel beta subunit 4)
- USF1 (upstream transcription factor 1)
- NIPAL3 (NIPA like domain containing 3)
- TRIM47 (tripartite motif containing 47)
- PRSS51 (serine protease 51)
- EXOC3L2 (exocyst complex component 3 like 2)
- NAP1L5 (nucleosome assembly protein 1 like 5)
- LIPE (lipase E, hormone sensitive type)
- POP7 (POP7 ribonuclease P/MRP subunit)

Gene list: KIF12
kinesin family member 12. KIF12 is a member of the kinesin superfamily of microtubule-associated molecular motors (see MIM 148760) that play important roles in intracellular transport and cell division (Nakagawa et al., 1997 [PubMed 9275178]).[supplied by OMIM, Mar 2008] (NCBI Entrez Gene Database, 113220)
